CPC015 MCF7 6H-prochlorperazine edisylate-10.0
Homo sapiens, Enrichr library LINCS L1000 Chem Pert

Set type: genes differentially expressed after treatment with a drug or compound
Resource: https://clue.io/

Up-regulated or higher (22):
ADAMTS8, AP1M2, APBA1, CACYBP, CDC14A, CEP68, CLU, COL8A1, DHRS2, DNAI2, DPYD, DPYSL4, DVL3, ENSA, FBXL6, HBB, HHEX, MIA2, NAXD, OXA1L, PSMC6, RASGRF1

Down-regulated or lower (4):
CCDC92, CEP85, GAPDH, RETREG2
